# BRD-K51313569_palbociclib_MCF10A_24_h_1.11_um

Organism: Homo sapiens
Source: Harmonizome dataset LINCS L1000 CMAP Signatures of Differentially Expressed Genes for Small Molecules
Set type: small molecule perturbation
Association: gene-small molecule associations by differential expression of gene following small molecule perturbation
Measurement: gene expression by L1000 assay

Increased expression (56):
- SFTPB (surfactant protein B)
- EEF1A2 (eukaryotic translation elongation factor 1 alpha 2)
- CRABP1 (cellular retinoic acid binding protein 1)
- CRIP1 (cysteine rich protein 1)
- KRT19 (keratin 19)
- SOX9 (SRY-box transcription factor 9)
- KRT14 (keratin 14)
- SLC1A1 (solute carrier family 1 member 1)
- SHC1 (SHC adaptor protein 1)
- FERMT1 (FERM domain containing kindlin 1)
- MAN2A1 (mannosidase alpha class 2A member 1)
- YPEL5 (yippee like 5)
- LGALS3BP (galectin 3 binding protein)
- DHCR24 (24-dehydrocholesterol reductase)
- CX3CR1 (C-X3-C motif chemokine receptor 1)
- SPATA20 (spermatogenesis associated 20)
- LDLR (low density lipoprotein receptor)
- ZNF652 (zinc finger protein 652)
- CHGB (chromogranin B)
- IL1B (interleukin 1 beta)
- LDOC1 (LDOC1 regulator of NFKB signaling)
- MICAL2 (microtubule associated monooxygenase, calponin and LIM domain containing 2)
- MVP (major vault protein)
- POU2AF1 (POU class 2 homeobox associating factor 1)
- PMEPA1 (prostate transmembrane protein, androgen induced 1)
- COL9A3 (collagen type IX alpha 3 chain)
- TACSTD2 (tumor associated calcium signal transducer 2)
- LGALS3 (galectin 3)
- CXCL13 (C-X-C motif chemokine ligand 13)
- HSPB8 (heat shock protein family B (small) member 8)
- IDS (iduronate 2-sulfatase)
- SEMA3C (semaphorin 3C)
- VEGFA (vascular endothelial growth factor A)
- CHRDL1 (chordin like 1)
- IGL (immunoglobulin lambda locus)
- LTBP3 (latent transforming growth factor beta binding protein 3)
- CES1 (carboxylesterase 1)
- GSTT1 (glutathione S-transferase theta 1)
- GOLGA8B (golgin A8 family member B)
- BEX1 (brain expressed X-linked 1)
- 1060P11.3
- GLRX (glutaredoxin)
- ID1 (inhibitor of DNA binding 1)
- SDC1 (syndecan 1)
- SCGB1A1 (secretoglobin family 1A member 1)
- SFN (stratifin)
- LAMC2 (laminin subunit gamma 2)
- SEL1L3 (SEL1L family member 3)
- MAGED1 (MAGE family member D1)
- NEFL (neurofilament light chain)
- TFPI2 (tissue factor pathway inhibitor 2)
- SPINT1 (serine peptidase inhibitor, Kunitz type 1)
- RASSF2 (Ras association domain family member 2)
- ADIRF (adipogenesis regulatory factor)
- CYP4B1 (cytochrome P450 family 4 subfamily B member 1)
- IGFBP3 (insulin like growth factor binding protein 3)

Decreased expression (106):
TMEM106C CDC20 CENPF ENPEP BIRC5 TPX2 KIF4A BUB1 TRMT5 KIF15 POLE2 TYMS GTSE1 FEN1 NCAPG HJURP CDKN3 DDAH1 UBE2C CENPM CEP55 FOXM1 H2AZ1 KIF18B TOP2A
ASPM KIF11 SAP30 CLEC2B CKS2 KIF20A CCNA2 HMGB2 RRM2 TDO2 RAD21 UBE2S SNX10 PIMREG CCNB2 CDCA8 MYBL2 ASF1B LMNB1 AURKB MAGEA3 CDKN2C MAD2L1 CDCA3 CCNF
PRKACB CCNB1 SMC4 ESPL1 DLGAP5 HMMR ANPEP CENPE CDK1 LBR SPC25 CENPU SLC27A2 TK1 SNRPD1 YKT6 MAGEA12 MKI67 TRIP13 TSPAN12 PTTG1 MAGEA6 OIP5 NID1 ARL6IP1
CENPN PBK FANCI STMN1 H2AZ2 TMT1A NDC80 NCAPD2 H4C3 AURKA NUSAP1 PCDH9 PRC1 DEPDC1 LIG1 ANP32E PHGDH PSRC1 CRISP3 DDC CEACAM1 APOBEC3B ALDH1A1 NEK2 CENPA
RACGAP1 LAMA4 PLK1 ADGRG6 SPAG5 PITX1
